# KCNQ4

Organism: Homo sapiens
Source: Harmonizome dataset LINCS L1000 CMAP CRISPR Knockout Consensus Signatures
Set type: gene perturbation
Association: gene-gene associations by differential expression of gene A following perturbation of gene B
Measurement: gene expression by L1000 assay

potassium channel, voltage gated KQT-like subfamily Q, member 4. The protein encoded by this gene forms a potassium channel that is thought to play a critical role in the regulation of neuronal excitability, particularly in sensory cells of the cochlea. The current generated by this channel is inhibited by M1 muscarinic acetylcholine receptors and activated by retigabine, a novel anti-convulsant drug. The encoded protein can form a homomultimeric potassium channel or possibly a heteromultimeric channel in association with the protein encoded by the KCNQ3 gene. Defects in this gene are a cause of nonsyndromic sensorineural deafness type 2 (DFNA2), an autosomal dominant form of progressive hearing loss. Two transcript variants encoding different isoforms have been found for this gene. [provided by RefSeq, Jul 2008] (NCBI Entrez Gene Database, 9132)

Increased expression (248):
E2F2, S100A2, CD9, DLK1, MAGEA3, ALDH3A1, MAP7, KLK11, SLPI, KLK6, PBK, COQ8A, IGFBP2, FGFR3, DHRS2, KLK10, CST6, MSLN, ALDH5A1, WT1, AQP3, CEP55, MAGEA12, SPRR1A, FOLR1,
XIC, SPRR3, SPRR1B, MUC16, GUCY2C, CLU, IKBKE, EIF4G1, KLK8, MEIS1, DEFB1, PHKG2, INHBA, PITX1, KANK2, ANO1, SORL1, SPRR2B, ZNF185, H2AZ2, HSPA4L, KIF20A, ETS2, PSD3, PLAU,
RHCG, KRT7, BIK, CDH11, SLC27A2, RANBP9, AUTS2, SERPINB3, NR2F1, CHP1, CCNA2, APOA1, SPAG1, LY6D, BCAT2, GATA6, MYO5C, ZDHHC13, SCNN1A, ZDHHC11, NEK2, MICAL2, HOXC6, GPSM2, PI3,
RAPGEF5, WASHC4, MUC5B, KRT13, SULF1, KLK7, PEG10, SCEL, MEX3D, APOA2, LRIG1, BCAT1, KIF14, BAG2, SMC1A, AHSG, ENC1, SPOCK2, MS4A3, RAB25, PAH, SUPV3L1, ODAM, CCND1, CALD1,
CSRP3, COL4A5, TPM4, CLEC5A, SCARA3, HIP1, CRCT1, ALB, ELANE, LRP5, GSTA1, TCF4, ERH, PAWR, KRAS, C1S, H2BC5, EMILIN1, CRIP2, GLUD2, OSMR, AOPEP, NPIPA1, BPIFA1, TMEM267,
EML4, NEAT1, EIF2S3, EPAS1, CD82, GABRE, HDAC9, EXOC5, SPTAN1, ZSCAN31, PAXIP1, IL7R, F2R, UBE2H, CRLF1, NFATC3, FAT2, UBE3C, PLXNB1, TAF9B, FUT9, PEBP1, CRIP1, HMGB1, TACSTD2,
IL1A, GATA2, SRC, FOXC1, EXPH5, RGS13, ASF1B, TMOD3, COL10A1, YAP1, SMAD6, GMDS, EVPL, ELAVL1, PTGES, FERMT1, SNAPC1, SERPIND1, EREG, PLIN3, ZNF467, SLC12A2, COMT, BOP1, HP,
PSME4, ATAD2, YEATS4, HS3ST1, APLP2, PASK, COL15A1, KRT16, TGM1, SMU1, CYB5B, RNPS1, AK1, TICAM1, MEIS2, PRTN3, ANTXR1, ID2, PCYOX1, DUSP9, NPR1, IL18, CFAP298, CLPX, LEPROT,
ASCL1, IDE, TM4SF1, PLCB4, S100A14, CLDN1, KRT6A, CEP76, TMPRSS4, MYB, AEBP1, CYFIP1, TARBP1, RAD23A, SNTB1, BCL6, SCMH1, PPP1R13B, IGLL1, MAGEB2, CRISP3, AMIGO2, PPP4R3A, TM7SF2, PLPPR1,
CDC50A, C7, SINHCAF, SCAMP1, PRRC2A, HPR, CHD4, SDC2, CLEC11A, GTF2I, MAL, AGT, GPHN, GLI2, KRT18, POLD2, NPEPL1, SYNE2, F5, PRRG4, WNT5A, UPK1B, TMOD1

Decreased expression (249):
CXCL14, TUBB2B, LXN, CD36, PLIN2, TUBB2A, DHDDS, CASP10, ASS1, RPS4Y1, CLEC2B, GPM6B, STK10, IFI6, IER5, RTN2, WARS1, UROD, SAMSN1, G0S2, NRN1, PRKAR2B, MGLL, PTGER4, GJA1,
FGR, LY96, CAV1, PLAAT3, BAMBI, MLPH, CX3CR1, KLF4, APOD, CXCL8, ATP1A2, SRPX, MMP7, PRR7, PCNA, HTATIP2, CHAC1, NPY1R, CEP15, EGR2, STOM, SCGB2A2, SNCA, ZBTB20, KCNJ16,
VPS37B, NAV2, SCD5, RCAN1, S100A10, AKR1C3, ATF3, VNN1, AZGP1, FTH1, FRZB, PHLDA2, SAT1, LTF, ZNF589, SGK1, LUM, SERPINB6, KYNU, CELF2, MARCKS, ITGAM, DHRS9, DNAJA3, GBP1,
MAOA, DCN, CD300A, CEACAM7, SSPN, ABCA5, JARID2, ZIC1, PYCARD, CRABP1, ADGRG2, ANK2, ZDHHC7, FOSB, SCGB1D2, FXR1, MAF, IRS2, OLFM4, HSPA6, GIMAP6, SPON2, RND3, SAMM50, SALL2,
PLXNC1, TRIP6, CDC42EP3, DNAJC15, TMEM140, LPCAT1, RIPOR2, FBLN2, TBC1D4, PADI2, FKBP11, PLA2G2A, NAMPT, ABHD6, BEX4, ADM, AOC1, VWA5A, ACOT9, IFRD1, MAFB, CDKN1A, SLC7A1, CD83, DENND5A,
ARMCX1, CYTIP, TNFRSF1B, CXCL12, CHST2, BCL2A1, TSPAN13, POSTN, NUDT4, AP1S2, FABP4, MRPS2, TMEM164, GOLGA8H, TMEM176B, LYN, ARL4A, MICAL1, RGS10, SEMA6A, IDO1, RNASE6, ITIH5, HPGD, PIP,
METTL9, CA4, SLC26A3, TFF1, KDM3A, WSB1, SAMD4A, CCNG2, LCP1, RAB8B, MS4A4A, NEFH, PFKFB3, TMEM176A, LPAR6, EPB41L3, EGR3, SELENOW, EDNRB, GNG11, CD69, ATP11B, IVNS1ABP, HSPA2, PPP1R16B,
MME, TOB2, GALNT7, MAN1C1, VCL, ZEB2, FKBP1B, TADA2A, CBY1, P3H2, CEBPB, CRYAB, TPST2, DCLK1, RECK, POLR1D, THYN1, CTSK, SPINK4, JCHAIN, BRINP1, CIDEC, ANXA5, ZCCHC24, CPVL,
NPTX2, KCNJ2, FABP7, GPRC5B, S100B, DNASE1L3, MXRA5, FBLN1, EMP3, ASRGL1, CHSY1, EFHC1, MAFF, TNFRSF21, LGALS4, TMC5, GYPC, ADAMTS5, CHRDL1, NLGN4X, DACH1, BLTP1, SERPINE2, ATF4, H2AC6,
CYBA, CCNB1, PHC1, IRF8, ROBO1, IFT27, DMBT1, ARMCX6, SMPDL3A, RPS27L, CDC16, CDH1, EIF3F, SAR1A, RREB1, FHL1, FAM162A, KCNN2, GCC2, BAG3, PCDH9, BDH2, PLBD1, MT1F

Link: https://ncbi.nlm.nih.gov/gene/9132
